Organism: Homo sapiens
Source: Enrichr library LINCS L1000 Chem Pert
Set type: genes differentially expressed after treatment with a drug or compound
Resource: https://clue.io/

Up-regulated or higher (33):
- CA5BP1 (carbonic anhydrase 5B pseudogene 1)
- WSB2 (WD repeat and SOCS box containing 2)
- ZZEF1 (zinc finger ZZ-type and EF-hand domain containing 1)
- CYP2A7 (cytochrome P450 family 2 subfamily A member 7)
- LMX1B (LIM homeobox transcription factor 1 beta)
- LILRB3 (leukocyte immunoglobulin like receptor B3)
- ANK2 (ankyrin 2)
- NOC2L (NOC2 like nucleolar associated transcriptional repressor)
- RPAP1 (RNA polymerase II associated protein 1)
- IMPG1 (interphotoreceptor matrix proteoglycan 1)
- TDP2 (tyrosyl-DNA phosphodiesterase 2)
- TP53BP2 (tumor protein p53 binding protein 2)
- BUB1 (BUB1 mitotic checkpoint serine/threonine kinase)
- CALCRL (calcitonin receptor like receptor)
- LSM14A (LSM14A mRNA processing body assembly factor)
- GYG2 (glycogenin 2)
- CLCNKB (chloride voltage-gated channel Kb)
- NFX1 (nuclear transcription factor, X-box binding 1)
- DEXI (Dexi homolog)
- BRAP (BRCA1 associated protein)
- NFIB (nuclear factor I B)
- RASA1 (RAS p21 protein activator 1)
- CTBP2 (C-terminal binding protein 2)
- PTK2B (protein tyrosine kinase 2 beta)
- NR2E3 (nuclear receptor subfamily 2 group E member 3)
- KAZN (kazrin, periplakin interacting protein)
- TBC1D1 (TBC1 domain family member 1)
- RENBP (renin binding protein)
- KRT31 (keratin 31)
- WNT7A (Wnt family member 7A)
- CDH17 (cadherin 17)
- CDKN2A (cyclin dependent kinase inhibitor 2A)
- EPS15 (epidermal growth factor receptor pathway substrate 15)

Down-regulated or lower (60):
- ADRB2 (adrenoceptor beta 2)
- AJAP1 (adherens junctions associated protein 1)
- AOAH (acyloxyacyl hydrolase)
- ARID1A (AT-rich interaction domain 1A)
- ASB4 (ankyrin repeat and SOCS box containing 4)
- ASIC2 (acid sensing ion channel subunit 2)
- ATP9A (ATPase phospholipid transporting 9A)
- BAD (BCL2 associated agonist of cell death)
- BTG3 (BTG anti-proliferation factor 3)
- C2orf68 (chromosome 2 open reading frame 68)
- CASP2 (caspase 2)
- CCHCR1 (coiled-coil alpha-helical rod protein 1)
- CCL5 (C-C motif chemokine ligand 5)
- CCNB2 (cyclin B2)
- CCNC (cyclin C)
- CD44 (CD44 molecule (IN blood group))
- CD46 (CD46 molecule)
- CELSR3 (cadherin EGF LAG seven-pass G-type receptor 3)
- CHML (CHM like Rab escort protein)
- CLCN4 (Cl-/H+ antiporter 4)
- CMAS (cytidine monophosphate N-acetylneuraminic acid synthetase)
- COG7 (component of oligomeric golgi complex 7)
- CORO1A (coronin 1A)
- CRIM1 (cysteine rich transmembrane BMP regulator 1)
- CRYZ (crystallin zeta)
- CSTF1 (cleavage stimulation factor subunit 1)
- CYP51A1 (cytochrome P450 family 51 subfamily A member 1)
- DNAJC16 (DnaJ heat shock protein family (Hsp40) member C16)
- EDEM3 (ER degradation enhancing alpha-mannosidase like protein 3)
- ENPP4 (ectonucleotide pyrophosphatase/phosphodiesterase 4)
- FAM171A1 (family with sequence similarity 171 member A1)
- FBXL6 (F-box and leucine rich repeat protein 6)
- FCER1G (Fc epsilon receptor Ig)
- FEZ2 (fasciculation and elongation protein zeta 2)
- GABRR2 (gamma-aminobutyric acid type A receptor subunit rho2)
- GNB1L (G protein subunit beta 1 like)
- GOSR1 (golgi SNAP receptor complex member 1)
- GRB7 (growth factor receptor bound protein 7)
- HNRNPH2 (heterogeneous nuclear ribonucleoprotein H2)
- HS3ST3A1 (heparan sulfate-glucosamine 3-sulfotransferase 3A1)
- IDH2 (isocitrate dehydrogenase (NADP(+)) 2)
- KLHL26 (kelch like family member 26)
- LOC100508797
- MYCBP2 (MYC binding protein 2)
- NALF2 (NALCN channel auxiliary factor 2)
- NFIL3 (nuclear factor, interleukin 3 regulated)
- NR3C1 (nuclear receptor subfamily 3 group C member 1)
- OPLAH (5-oxoprolinase, ATP-hydrolysing)
- OXA1L (OXA1L mitochondrial inner membrane insertase)
- P4HA2 (prolyl 4-hydroxylase subunit alpha 2)
- POLE2 (DNA polymerase epsilon 2, accessory subunit)
- PPIL2 (peptidylprolyl isomerase like 2)
- RAB31 (RAB31, member RAS oncogene family)
- SMC4 (structural maintenance of chromosomes 4)
- SYTL2 (synaptotagmin like 2)
- TNFRSF21 (TNF receptor superfamily member 21)
- TRMT5 (tRNA methyltransferase 5)
- ZMIZ1 (zinc finger MIZ-type containing 1)
- ZSCAN18 (zinc finger and SCAN domain containing 18)
- ZSCAN2 (zinc finger and SCAN domain containing 2)

Set: CPC010 MCF7 6H-BRD-K70831943-10.0
